Organism: Homo sapiens
Source: Enrichr library LINCS L1000 Chem Pert
Set type: genes differentially expressed after treatment with a drug or compound
Resource: https://clue.io/

Up-regulated or higher (30):
- H2AC6 (H2A clustered histone 6)
- H2BC7 (H2B clustered histone 7)
- GSTM3 (glutathione S-transferase mu 3)
- TOB1 (transducer of ERBB2, 1)
- H2BC6 (H2B clustered histone 6)
- SERPINB1 (serpin family B member 1)
- CLIC3 (CLIC family member 3)
- GLUL (glutamate-ammonia ligase)
- PABPC4 (poly(A) binding protein cytoplasmic 4)
- H1-2 (H1.2 linker histone, cluster member)
- DUSP14 (dual specificity phosphatase 14)
- H2AZ2 (H2A.Z variant histone 2)
- TKTL1 (transketolase like 1)
- H2BC12 (H2B clustered histone 12)
- TPD52L1 (TPD52 like 1)
- ORM1 (orosomucoid 1)
- H2BC12L (H2B clustered histone 12 like)
- CCDC85B (coiled-coil domain containing 85B)
- TSC22D2 (TSC22 domain family member 2)
- H2BC8 (H2B clustered histone 8)
- CIRBP (cold inducible RNA binding protein)
- H2BC4 (H2B clustered histone 4)
- ADIRF (adipogenesis regulatory factor)
- SCGB2A2 (secretoglobin family 2A member 2)
- H2AC8 (H2A clustered histone 8)
- H2BC9 (H2B clustered histone 9)
- ASMTL (acetylserotonin O-methyltransferase like)
- GADD45B (growth arrest and DNA damage inducible beta)
- H2AC25 (H2A clustered histone 25)
- IL13RA2 (interleukin 13 receptor subunit alpha 2)

Down-regulated or lower (43):
SEZ6L2, MLLT11, KRT8, SNAP25, DDX10, VCAN, LXN, TFPI2, F2RL1, RAP1GAP, NIBAN1, AQP3, FXYD5, ITM2A, TPM4, FHL2, TNFAIP8, NPTX1, HMOX1, RGS2, GUCY1A1, GLRX, TPM1, PDE4B, MLPH,
SORBS3, ARL4C, HPGD, CCL2, BICC1, TFPI, GCNT3, TLE2, IGFBP3, SGCE, MUC16, BAMBI, BAD, GUCY1B1, ACAT2, PTGS2, EDN1, CFLAR

Gene set: LJP008 A549 24H-(+)-JQ1-0.12
